Gene set: nizatidine-3047
Species: Homo sapiens
Database: Harmonizome dataset CMAP Signatures of Differentially Expressed Genes for Small Molecules
Set type: small molecule perturbation
Association: gene-small molecule associations by differential expression of gene following small molecule perturbation
Measurement: gene expression by microarray

Increased expression (96):
- RARA (retinoic acid receptor alpha)
- ATXN3L (ataxin 3 like)
- PAX8 (paired box 8)
- UGT2B15 (UDP glucuronosyltransferase family 2 member B15)
- SEMA6D (semaphorin 6D)
- ENTREP2 (endosomal transmembrane epsin interactor 2)
- TFAP2A (transcription factor AP-2 alpha)
- TESMIN (testis expressed metallothionein like protein)
- OPCML (opioid binding protein/cell adhesion molecule like)
- FAIM2 (Fas apoptotic inhibitory molecule 2)
- DAGLA (diacylglycerol lipase alpha)
- ZFHX3 (zinc finger homeobox 3)
- FLT3LG (fms related receptor tyrosine kinase 3 ligand)
- PDE1C (phosphodiesterase 1C)
- ACSF2 (acyl-CoA synthetase family member 2)
- HLA-DPA1 (major histocompatibility complex, class II, DP alpha 1)
- DCHS2 (dachsous cadherin-related 2)
- HLA-F (major histocompatibility complex, class I, F)
- TACR1 (tachykinin receptor 1)
- TEX11 (testis expressed 11)
- MTARC1 (mitochondrial amidoxime reducing component 1)
- BMP6 (bone morphogenetic protein 6)
- KCNJ15 (potassium inwardly rectifying channel subfamily J member 15)
- LLPH (LLP homolog, long-term synaptic facilitation factor)
- SRPX2 (sushi repeat containing protein X-linked 2)
- ACSBG1 (acyl-CoA synthetase bubblegum family member 1)
- GRIA3 (glutamate ionotropic receptor AMPA type subunit 3)
- TRIM3 (tripartite motif containing 3)
- KLC2 (kinesin light chain 2)
- CCDC181 (coiled-coil domain containing 181)
- IGL (immunoglobulin lambda locus)
- PLXDC1 (plexin domain containing 1)
- PYGB (glycogen phosphorylase B)
- TCL6 (T cell leukemia/lymphoma 6)
- GK3 (glycerol kinase 3)
- DCLK2 (doublecortin like kinase 2)
- ROBO3 (roundabout guidance receptor 3)
- EGR4 (early growth response 4)
- EYA3 (EYA transcriptional coactivator and phosphatase 3)
- PMP2 (peripheral myelin protein 2)
- ZNF165 (zinc finger protein 165)
- POMT2 (protein O-mannosyltransferase 2)
- SLC17A7 (solute carrier family 17 member 7)
- NPR1 (natriuretic peptide receptor 1)
- LRRTM4 (leucine rich repeat transmembrane neuronal 4)
- CASR (calcium sensing receptor)
- COL1A2 (collagen type I alpha 2 chain)
- IL1R2 (interleukin 1 receptor type 2)
- ANGEL2 (angel homolog 2)
- GPR20 (G protein-coupled receptor 20)
- KCNC1 (potassium voltage-gated channel subfamily C member 1)
- CD59 (CD59 molecule (CD59 blood group))
- GIPR (gastric inhibitory polypeptide receptor)
- COLQ (collagen like tail subunit of asymmetric acetylcholinesterase)
- TFAP2B (transcription factor AP-2 beta)
- RBFOX1 (RNA binding fox-1 homolog 1)
- G0S2 (G0/G1 switch 2)
- NR2E3 (nuclear receptor subfamily 2 group E member 3)
- SLC24A1 (solute carrier family 24 member 1)
- ALOX5 (arachidonate 5-lipoxygenase)
- IDS (iduronate 2-sulfatase)
- APOA4 (apolipoprotein A4)
- HSD3B2 (hydroxy-delta-5-steroid dehydrogenase, 3 beta- and steroid delta-isomerase 2)
- MAU2 (MAU2 sister chromatid cohesion factor)
- IL4 (interleukin 4)
- TCN1 (transcobalamin 1)
- MYH7 (myosin heavy chain 7)
- NRG1 (neuregulin 1)
- RGS6 (regulator of G protein signaling 6)
- ABTB2 (ankyrin repeat and BTB domain containing 2)
- RDH5 (retinol dehydrogenase 5)
- ONECUT2 (one cut homeobox 2)
- PLEKHF1 (pleckstrin homology and FYVE domain containing 1)
- C11orf16 (chromosome 11 open reading frame 16)
- ABHD6 (abhydrolase domain containing 6, acylglycerol lipase)
- ITPR2 (inositol 1,4,5-trisphosphate receptor type 2)
- TBC1D1 (TBC1 domain family member 1)
- RPS2P45 (ribosomal protein S2 pseudogene 45)
- NFKBIB (NFKB inhibitor beta)
- LCAT (lecithin-cholesterol acyltransferase)
- SLC34A2 (solute carrier family 34 member 2)
- DGKE (diacylglycerol kinase epsilon)
- LOC730101 (uncharacterized LOC730101)
- PDK4 (pyruvate dehydrogenase kinase 4)
- SLC12A8 (solute carrier family 12 member 8)
- ADRB1 (adrenoceptor beta 1)
- EBF2 (EBF transcription factor 2)
- FUBP1 (far upstream element binding protein 1)
- KRT18 (keratin 18)
- ADAM30 (ADAM metallopeptidase domain 30)
- GZMM (granzyme M)
- PARD6A (par-6 family cell polarity regulator alpha)
- USP29 (ubiquitin specific peptidase 29)
- GNAT1 (G protein subunit alpha transducin 1)
- SHANK2 (SH3 and multiple ankyrin repeat domains 2)
- PRO2964

Decreased expression (96):
- A1CF (APOBEC1 complementation factor)
- ABL2 (ABL proto-oncogene 2, non-receptor tyrosine kinase)
- ADGRB1 (adhesion G protein-coupled receptor B1)
- AFF4 (ALF transcription elongation factor 4)
- AMPH (amphiphysin)
- ANO2 (anoctamin 2)
- AP1B1 (adaptor related protein complex 1 subunit beta 1)
- ARR3 (arrestin 3)
- ATG10 (autophagy related 10)
- BCAP29 (B cell receptor associated protein 29)
- C1QB (complement C1q B chain)
- C4BPA (complement component 4 binding protein alpha)
- C8A (complement C8 alpha chain)
- CCDC71 (coiled-coil domain containing 71)
- CD79B (CD79b molecule)
- CDY1 (chromodomain Y-linked 1)
- CELP (carboxyl ester lipase pseudogene)
- CHRNA5 (cholinergic receptor nicotinic alpha 5 subunit)
- CNGB3 (cyclic nucleotide gated channel subunit beta 3)
- CNPY4 (canopy FGF signaling regulator 4)
- CNR2 (cannabinoid receptor 2)
- COL15A1 (collagen type XV alpha 1 chain)
- DHRS9 (dehydrogenase/reductase 9)
- DNAAF11 (dynein axonemal assembly factor 11)
- ELAVL3 (ELAV like RNA binding protein 3)
- EXOSC1 (exosome component 1)
- FAAH (fatty acid amide hydrolase)
- FAM114A1 (family with sequence similarity 114 member A1)
- FGF6 (fibroblast growth factor 6)
- GATA4 (GATA binding protein 4)
- GPC3 (glypican 3)
- GPR19 (G protein-coupled receptor 19)
- H1-5 (H1.5 linker histone, cluster member)
- H2BC4 (H2B clustered histone 4)
- H4C5 (H4 clustered histone 5)
- HDAC7 (histone deacetylase 7)
- HOXD10 (homeobox D10)
- HTR2B (5-hydroxytryptamine receptor 2B)
- IBSP (integrin binding sialoprotein)
- IFT140 (intraflagellar transport 140)
- IL22 (interleukin 22)
- JPH3 (junctophilin 3)
- KIAA0408 (KIAA0408)
- KLRG1 (killer cell lectin like receptor G1)
- LENEP (lens epithelial protein)
- LIMD2 (LIM domain containing 2)
- LOC257152
- LOC57399
- LSM14B (LSM family member 14B)
- MDM4 (MDM4 regulator of p53)
- MNX1 (motor neuron and pancreas homeobox 1)
- MUC6 (mucin 6, oligomeric mucus/gel-forming (gene/pseudogene))
- MYO15A (myosin XVA)
- NABP1 (nucleic acid binding protein 1)
- NNAT (neuronatin)
- OCM2 (oncomodulin 2)
- PADI2 (peptidyl arginine deiminase 2)
- PARP16 (poly(ADP-ribose) polymerase family member 16)
- PHKG1 (phosphorylase kinase catalytic subunit gamma 1)
- PIGQ (phosphatidylinositol glycan anchor biosynthesis class Q)
- PLA2G7 (phospholipase A2 group VII)
- PLD2 (phospholipase D2)
- PROX1 (prospero homeobox 1)
- PRSS12 (serine protease 12)
- PTCD1 (pentatricopeptide repeat domain 1)
- QSER1 (glutamine and serine rich 1)
- RAB33A (RAB33A, member RAS oncogene family)
- RAB3D (RAB3D, member RAS oncogene family)
- RANBP17 (RAN binding protein 17)
- RASAL2 (RAS protein activator like 2)
- RCAN3 (regulator of calcineurin 3)
- RFPL1S (RFPL1 antisense RNA 1)
- RHBDF2 (rhomboid 5 homolog 2)
- RHOB (ras homolog family member B)
- SCAMP5 (secretory carrier membrane protein 5)
- SEMA3A (semaphorin 3A)
- SGCE (sarcoglycan epsilon)
- SH3BGR (SH3 domain binding glutamate rich protein)
- SH3PXD2A (SH3 and PX domains 2A)
- SLAMF7 (SLAM family member 7)
- SPATA2L (spermatogenesis associated 2 like)
- SPHK1 (sphingosine kinase 1)
- SPRY1 (sprouty RTK signaling antagonist 1)
- STARD13 (StAR related lipid transfer domain containing 13)
- SYNJ2BP (synaptojanin 2 binding protein)
- TAGLN (transgelin)
- TFAP4 (transcription factor AP-4)
- TNFRSF13B (TNF receptor superfamily member 13B)
- TRIM49 (tripartite motif containing 49)
- TRPV6 (transient receptor potential cation channel subfamily V member 6)
- YPEL1 (yippee like 1)
- ZFP37 (ZFP37 zinc finger protein)
- ZNF219 (zinc finger protein 219)
- ZNF428 (zinc finger protein 428)
- ZNF480 (zinc finger protein 480)
- ZNF749 (zinc finger protein 749)
